Gene set: Down-regulated Soluble Proteins In Striatum Of 8 Wk R6/2 Mice PXD004973
Species: Homo sapiens
Database: Enrichr library HDSigDB Human 2021
Set type: gene signatures collected for Huntington's disease research
Resource: https://www.hdinhd.org/

Genes (854):
IP6K1 GDA CEBPZ NCDN ARFGAP2 SEMA4A DBNL CCDC134 CSMD3 TRIM9 HSD17B4 RPL37A BAD NDUFA9 NDUFAF3 RAB11FIP5 RAC3 LYPLA2 PCDHGA8 DPYSL5 CFAP36 DBI OXA1L LUZP1 MLF2
PDLIM1 ATP6V0C ALG2 DR1 NFIX TPM1 CACNG8 DHRS13 VPS26A ALG12 FECH SPTAN1 GGTLC1 KCTD1 IDH3G EIF4EBP2 CIAPIN1 RPL10L ANKRD40 CDR2L DDC B2M SNRPGP15 SLC8A2 RAP2C
SEL1L IGSF5 GNB4 PHACTR4 MFF MYPOP CACNG2 PAPSS2 DNAJA3 GRIPAP1 FIBP BOLA1 CRK AFG3L1P NADK2 ANKRD34A SDC3 PTGFRN RBM10 ELF3 DUSP3 ARHGEF2 MT-CO1 GGTLC2 EXOC1
KCND2 BCLAF3 ITGA7 SHISA7 CCZ1 DDX1 S100B CX3CL1 HBP1 INAVA ERGIC1 LRRTM4 NSG2 ALG8 MEMO1 ADD1 NOLC1 SRM CRABP1 CACNG3 STK32C PIEZO1 ABI2 GET1 SPOUT1
MYH6 GSTK1 TNPO3 TSPAN2 MBOAT7 ANKRD13A ZNF143 PHF11 ADD2 HNRNPA2B1 PPP1R7 HACE1 HIP1R TTC21B MAGI2 MRPL10 FMN2 PPP1R2P1 KAZN AHSA1 CBS GGTLC3 RBM14 WDR5 ADAM9
CDH13 SLC17A6 ACTG2 ATCAY SLC24A2 CTAGE15 SYT17 MAN2B2 ACTR3B OSBP VGF STX1A GRSF1 POLI PCYT2 TUBB3 TMEM11 POLR1C RELCH TYMS VTI1A CCDC51 EIF2AK2 CCZ1B TSC22D1
MGLL ANK2 KCTD12 CYP4X1 RB1CC1 HDDC2 WDR82 STAU2 COX7B UBXN6 HUWE1 PSMB1 GDAP1L1 MCEE PPP2R2A VPS25 EEF1D FAABTP ARPC3 NT5C SEH1L PPP6R1 KPNA1 SPOCK1 NDUFB4
AGAP1 COG6 OGFRL1 STXBP2 MAP4K2 VAT1L STARD7 AARS1 RRAGA SYNPO2 TAPT1 SUOX FGR TMEM9B RASD2 PSPH SLC25A52 TMPO BTBD8 TLR7 ULK3 ATAT1 NEU1 PGGHG BSDC1
SPG21 ARFIP2 APPL1 CYRIA FHL2 LZTS3 NDUFA11 CYB5R1 ACAA2 MIA2 KCNB1 ATP6V1B1 HECW1 ETHE1 OSGEP ADCY5 HMBOX1 ATP6V0A4 TFAP2C JPT1 TSKU CUTA AUP1 CRACDL CYLD
CRMP1 TSPAN18 RBM14-RBM4 PDXK TMEM163 WDR37 MYL3 MYO5A SNAP91 RAB3GAP1 SLC4A10 GNG4 CORO7 STRN3 TMEM256 SIN3B ADGRE1 INSR SLC25A51 GLT6D1 GIGYF2 GPAM GAD2 KIAA1217 CSTA
GGT3P SBF1 INO80 GUK1 KARS1 B3GLCT MGAT4B IRF5 WASF3 GATB FKBP14 COQ3 GABRB3 TPD52L2 NDRG4 NSDHL EIF3E TNNC2 DNAJA1 ACVR1C MPI UBE2I YRDC PDXP PMPCB
PTPRN2 CDS2 SCUBE3 SNRNP40 NDUFV1 GDPD5 SPAG9 TBC1D10B COPS4 EXOG SAMM50 MCMBP PABPN1 PHYHIPL CASKIN1 DRD1 ABCG4 RAP1A LRFN4 ARHGDIB FGB ACBD6 FBL GTF3C2 NLGN3
KIF21A TENT4B MTPAP NAXD TBCEL RPH3A STX4 TGFBR1 EIF4A1 COMMD1 NDUFS7 IGF2BP1 ADK CDC42 AP2A2 UBE2D1 SAA1 MED25 CAPZB ACTN4 TIPRL KIF7 GDAP1 TRMT61A STRN
PDE1B APOE THRA CTBP1 ASTN1 MBP KPNA6 SMAP2 DGKZ PPP2R5D FAM184A ISY1 PPP1R9A LSM14A P3H4 CDC42EP1 PDE12 RELL2 CTSB MAIP1 TAP2 DLG1 NFYC EHD3 STOML2
FSD1 TLE5 ACADL ENTPD7 SAA2 MINDY2 RASGRP2 PSMD7 GABARAPL3 H1-4 NHSL2 GLDC ACTA2 SLC25A10 N4BP2 SMARCC1 ELMOD1 GSTM5 CHMP6 PPP1CA SERPINC1 TTC3 PELO RYR2 EIF1
IFT81 BCL2L13 PIN1 LINGO3 DBN1 KIF16B TSPYL4 NDUFAF8 RIC1 CD14 LHFPL4 PEA15 AASS FAF2 TPRG1L TMCC2 RPL3 COX6A1 SEC13 PRICKLE2 NTRK2 NECAP1 GGT2P EPHB3 SMPDL3B
VAPA ABHD10 SFXN5 GSTM2 SNRPA1 BID VRK1 CSNK2A1 PRDX4 DGKH ZNF334 TPH2 SLC25A46 PDZD2 PCSK1N BCS1L NRGN NOS1 NGEF GFRA2 ANAPC7 POMGNT2 TLCD3B SEZ6 LAMP5
DGKB EVI2A BCAN H2AX SFXN3 GPR158 CAMK2D PGAM2 VPS51 NMT1 HEBP1 CACNA2D2 RAB9B MYL4 BRI3BP GRN KLHDC3 TWF2 TMEM121B HNRNPA1L2 FABP5 NDUFS3 PPP1R16A CTAGE9 STIM2
UQCRQ LXN RUSF1 MAPK8 TCAIM RRAGD CHPT1 RPN2 ARHGAP26 MINDY1 PBX1 TMED7-TICAM2 PDCD6 WDR54 XYLB CCSAP MTMR1 APOA2 AKAP1 NIT1 CCDC187 SFPQ SETD7 LRRC7 NCLN
ARHGAP31 PITPNB H3C15 ATP6V0A1 IMMT PRMT9 ACP1 ANKRD63 BRINP1 ZDHHC17 HPCAL4 PLAU TMCO1 CD81 DAG1 HOMER2 FKBP3 MTX2 CFH ACTN1 GDI1 IQSEC1 SPTBN5 NDUFB7 GSTM1
SIRPB1 NUP35 TCTN3 EIF4H UBQLN2 PPP6R2 BPNT1 RANBP10 SMIM1 SRA1 ATP1B2 DLGAP4 EIF3C TRAPPC13 DHCR7 ITPK1 PDE10A PUS7 AMBP IGSF8 CADM2 RASAL1 CTSC SLC10A4 OAT
MAGI1 CRYZ SPTBN2 HTRA2 NRIP2 PPP1R17 SLC17A8 DCTN1 WWP1 SYNPO FAM234B MT-CO3 CLSTN1 PCLO RHBDF2 UBE2L5 RBFOX2 PRR14L FBXO3 SPNS1 NR2C2 TACR1 DNTTIP2 ACTC1 NDUFA10
G3BP1 LRP12 CSNK2A3 SERPINA3 UBE2D3 TUBB AKAP13 PKIA PTPN5 PPP2R2C SCAMP3 PPP1R14A RYR3 HNRNPA3 FUNDC1 PTPRD MPP2 NDUFV2 ATP5PD FBXL2 PPP6C EIF2S3B CERS2 SMUG1 TMEM41B
OTUD6B SYNGAP1 OSBPL11 MYO1B FBXL16 AGFG1 NBEAL1 FAM162A DCT ARHGDIA CARHSP1 STXBP5 HNRNPA1 FBXO42 RIMS1 CAMKK2 BCKDHB SF1 FABP5P3 UTP15 FAM120C ACSL6 NME3 P4HA1 LMBRD1
YIF1A AKAP8L ADSS2 TOM1L2 STOX2 APP ISY1-RAB43 GSPT1 TMED7 H3C13 SCOC PHIP HSBP1 SLC5A7 PTN NUDT3 TRAPPC2 PICK1 CAMTA2 WIPF3 RPL8 ATP6V0D2 PFKL PC DIRAS2
SH3PXD2A TMEM38A NRXN2 EPG5 RPP40 ADAP1 SNX4 CELSR2 EPB41L1 APRT BAG6 ARPP19 RPL30 H2AC20 LETMD1 PGD TUBB4A GNAL GRID1 SPART GSN H3-3A EIF4A3 HMGB1 TCF25
PHYHIP RMDN3 MVD OGDHL MARF1 SPEG PLCB1 CEP128 RBBP9 ARF5 AKAP8 CCK SLC1A2 BCAS2 ARMCX2 PTPRF THTPA RTN4 MAVS HNRNPA1L3 SLC30A5 SF3B2 COPE CADM4 ELMO3
RAB11A HAGH PIP5K1C MARCHF5 ATP6V1A PPM1A PPP3CA TXLNG RPS5 NRDE2 ABHD16A EPHA4 RBX1 SLC4A4 FAM171A2 LAMTOR5 PCDHGC5 NDUFAF2 ADAM17 MAPRE2 H3C14 TTYH3 CTAGE4 TOM1 CTNND2
H2AC19 UBE2B TCHP LZTS1 NEK1 PRPS1L1 NECAB2 TXN2 RHOT1 DYNC1I2 ADCK1 ENTPD3 SIRPG COX5A GABARAPL1 ZNF236 RPL13 GSS JTB NCAN SNCB ATP6V1B2 GAD1 TAOK1 NISCH
DAPK2 RPL9 DPYSL3 PRORP ZNF207 MYH10 KCNJ2 ALDH7A1 SLC6A7 SIRT2 ITSN1 PMPCA PTPRN NASP SLC17A2 S100A10 ANKS1A NLGN2 ICAM5 ASPSCR1 RABEPK L1CAM H2AC18 CDC42SE2 SHANK3
PPP1R2B DOC2A ARMC1 FGFR1 ARRB1 RPL5 EFNB2 ADCY3 H3-5 ALDOA CDH8 CTAGE8 EIF3CL KLHL6 YDJC DPYSL4 LPAR1 PCBP4 PNP PPP1R13B PPP1R2 ASRGL1 SSBP1 RPL37AP8 PCP4
CPLX1 ARHGAP9 DNM2 PPP1R1A LLGL1 NR2E1 MCC CTAGE6 RSL1D1 CD320 GGT1 FIBCD1 UQCRC1 TLR8 XAF1 SIDT1 FIG4 WDR33 GEMIN5 ATF2 PABPN1L SLC7A3 OGDH CTAGE1 ACAT2
NCKAP1 MICOS13 ERP44 COX17 CAPZA2 PPFIA2 KCNAB2 ACHE SOS2 MECP2 INTS3 ATL3 SYVN1 SIRPA ESD TRAP1 AKAP7 KCNT1 CCT6B UBE2L3 CUX1 CA10 ARMC6 FASTKD4 HOMER1
PPP2R2D GNB2 PPP1CC ZNF608 RNF214 ILRUN MADD ADGRB3 EIF2S3 YAP1 WDR81 DNM1L MAP2 SLIRP VCPKMT SAA3P DAZAP1 MAPT SNRPG ZNF316 RABIF HNRNPH2 DCTN4 NIN SFXN1
ODC1 CAMK2B HRH3 GATAD2B
